# CPC007 VCAP 6H-stock4s-72743-10.0

Organism: Homo sapiens
Source: Enrichr library LINCS L1000 Chem Pert
Set type: genes differentially expressed after treatment with a drug or compound
Resource: https://clue.io/

Up-regulated or higher (28):
- AP2S1 (adaptor related protein complex 2 subunit sigma 1)
- BICD2 (BICD cargo adaptor 2)
- BNIP3 (BCL2 interacting protein 3)
- CAD (carbamoyl-phosphate synthetase 2, aspartate transcarbamylase, and dihydroorotase)
- DLEC1 (DLEC1 cilia and flagella associated protein)
- DTX2 (deltex E3 ubiquitin ligase 2)
- IFNGR1 (interferon gamma receptor 1)
- IGHMBP2 (immunoglobulin mu DNA binding protein 2)
- IL11RA (interleukin 11 receptor subunit alpha)
- IL12A (interleukin 12A)
- ITSN1 (intersectin 1)
- NENF (neudesin neurotrophic factor)
- NFIB (nuclear factor I B)
- NOX1 (NADPH oxidase 1)
- NPAS2 (neuronal PAS domain protein 2)
- NR4A3 (nuclear receptor subfamily 4 group A member 3)
- OR10J1 (olfactory receptor family 10 subfamily J member 1)
- PCLAF (PCNA clamp associated factor)
- RASA1 (RAS p21 protein activator 1)
- REEP4 (receptor accessory protein 4)
- RPA2 (replication protein A2)
- SLC27A3 (solute carrier family 27 member 3)
- TADA3 (transcriptional adaptor 3)
- TAF4 (TATA-box binding protein associated factor 4)
- TAF6 (TATA-box binding protein associated factor 6)
- TOX4 (TOX high mobility group box family member 4)
- ZCCHC24 (zinc finger CCHC-type containing 24)
- ZNF10 (zinc finger protein 10)

Down-regulated or lower (25):
- ADAM28 (ADAM metallopeptidase domain 28)
- ADAMTS7 (ADAM metallopeptidase with thrombospondin type 1 motif 7)
- AKT3 (AKT serine/threonine kinase 3)
- ANKRD12 (ankyrin repeat domain 12)
- ARAP2 (ArfGAP with RhoGAP domain, ankyrin repeat and PH domain 2)
- BABAM2 (BRISC and BRCA1 A complex member 2)
- BCL6 (BCL6 transcription repressor)
- CASKIN2 (CASK interacting protein 2)
- CCHCR1 (coiled-coil alpha-helical rod protein 1)
- CD81 (CD81 molecule)
- CGREF1 (cell growth regulator with EF-hand domain 1)
- CLN3 (CLN3 lysosomal/endosomal transmembrane protein, battenin)
- CPA2 (carboxypeptidase A2)
- CYP39A1 (cytochrome P450 family 39 subfamily A member 1)
- DENR (density regulated re-initiation and release factor)
- EFCAB11 (EF-hand calcium binding domain 11)
- ENTPD6 (ectonucleoside triphosphate diphosphohydrolase 6)
- EPAS1 (endothelial PAS domain protein 1)
- FOXD2 (forkhead box D2)
- FOXG1 (forkhead box G1)
- GATA4 (GATA binding protein 4)
- PKP3 (plakophilin 3)
- PLS1 (plastin 1)
- RSU1 (Ras suppressor protein 1)
- TNFRSF11B (TNF receptor superfamily member 11b)
